Organism: Homo sapiens
Source: Harmonizome dataset Tahoe Therapeutics Tahoe 100M Perturbation Atlas
Set type: drug perturbation
Association: gene-drug perturbation associations by differential expression of gene following drug perturbation
Measurement: gene expression by RNA-seq

Increased expression (100):
HSP90AA1, GPRC5A, MUC6, CEMIP, ENO1, RPS12, HSP90AB1, FAM13A, FTH1, LDHA, MUC5AC, PRELID2, FAT1, TXNIP, YWHAZ, RPS3, DSPP, TNS4, KIF5B, ITGA6, MED13L, SLC2A1, CD46, ESYT2, UBA6,
RPS2, EREG, UACA, RPL17-C18orf32, PLAUR, FOSL1, CTNNB1, ASPH, RPS7, RPL37A, FLNB, CSNK1A1, HMGB2, TPM3, PTEN, MXI1, DNM2, SRRM2, DDIT4, HSD17B12, ZNF292, RPS17, NFAT5, ARHGAP32, CENPF,
CDC42BPA, ARL6IP1, NPM1, SLTM, EPHA2, SLC35A3, LRBA, SPTBN1, PPARG, MGAT5, DGKD, SLCO1B3, ABHD17C, KIAA0040, PPP1R12A, GREB1L, ANXA2, ANXA11, LIMA1, ARHGAP21, RNF43, MCL1, MINK1, PTPRR, CCDC6,
ITGB4, KMT2E, SYNCRIP, PSAT1, SRSF11, TRIO, CDK19, SBF2, MAML2, CARD16, BCL2L1, TNFRSF10B, KMT2C, MBNL1, B3GNT5, TOP2A, BIRC6, JAG1, CKAP5, ANP32B, CDCP1, PRAG1, SET, EIF4G2, ITPRID2

Decreased expression (100):
GAPDH, HSPA5, HSP90B1, CD55, ATP1B1, TPT1, ACTG1, RPL35A, SLC12A2, PABPC1, AHNAK, EIF1, RPS6, MYO1E, PIGR, SLC7A11, LOC112694756, AGR2, RPL34, UBC, CANX, GMDS, S100A10, RPL8, H1-0,
RPS19, IARS1, IER3, CCNI, DDX5, PTPRK, RPS23, ATP2B1, CCND1, SLC38A2, DEK, GFPT1, BTG1, ATP5F1B, EIF4A2, ARF1, NPSR1, GDF15, RPL32, ABLIM1, RPS11, EXT1, RRBP1, PPIB, PARP4,
RPS21, PPDPF, LMO7, RPLP1, PGK1, CHCHD2, MT1X, RPS15, HERPUD1, GNB1, FBXO11, OAZ1, ATF4, ASTN2, VDAC1, HDLBP, EPS8, ST13, BTBD9, RSL1D1, CD44, YBX1, PDE4D, RAB3GAP1, MED13,
RBPJ, DDX17, LOC102724023, LRRFIP1, LMAN1, VTI1A, S100A6, CDK12, FTL, TAX1BP1, AHI1, EIF4A1, RPL38, POTEF, SNX9, UFM1, NAP1L4, TRMT11, PPP1CC, DNAJC3, ZNF33A, RPL6, TFF3, RTN3, RPLP0

Gene set: Tetracycline (hydrochloride)_LS 180
Tetracycline (hydrochloride) perturbation in LS 180 cell line (Tahoe Therapeutics)
